# artemisinin

Organism: Homo sapiens
Source: Harmonizome dataset LINCS L1000 CMAP Chemical Perturbation Consensus Signatures
Set type: small molecule perturbation
Association: gene-small molecule associations by differential expression of gene following small molecule perturbation
Measurement: gene expression by L1000 assay

Increased expression (1):
- TRAPPC6A (trafficking protein particle complex subunit 6A)
